Set: TXNRD2
Species: Homo sapiens
Database: Harmonizome dataset LINCS L1000 CMAP CRISPR Knockout Consensus Signatures
Description: thioredoxin reductase 2. This gene encodes a member of the class I pyridine nucleotide-disulfide oxidoreductase family. The encoded protein is a selenocysteine-containing flavoenzyme that maintains thioredoxins in a reduced state, thereby playing a key role in regulating the cellular redox environment. Mammals have three related thioredoxin reductases. This gene encodes a mitochondrial form important for scavenging of reactive oxygen species in mitochondria. Alternatively spliced transcript variants encoding different isoforms have been described. [provided by RefSeq, Sep 2013] (NCBI Entrez Gene Database, 10587)
Link: https://ncbi.nlm.nih.gov/gene/10587
Set type: gene perturbation
Association: gene-gene associations by differential expression of gene A following perturbation of gene B
Measurement: gene expression by L1000 assay

Increased expression (250):
SNAP25, WT1, AREG, RB1, TXNDC9, CLU, PPBP, RNPS1, CXCL14, CAMK2N1, XIC, SYT1, PCK1, GSTM3, SLC7A8, PF4, VCAM1, SLC3A1, ENPP1, NPY1R, RPS26, ZYX, COMP, S100A9, NEFH,
ABCC4, COL4A5, STAP2, PRKACB, SKIC8, MT1H, LBH, BEX4, HBZ, CLGN, CEACAM6, MT1E, ANXA3, POLR2D, ADIRF, MIR22HG, MAL, AMIGO2, DNAJC12, DEFA4, CYFIP2, EIF5B, ESR1, MT1F, MT1M,
NVL, FABP1, MAST4, EMX2, GALNT11, COBLL1, MT1HL1, CNIH4, ABHD4, TMBIM1, MT1G, PDGFC, NHS, PIP5K1B, SLCO3A1, COMMD8, IL18, BRD4, GREB1, NMU, CDR2, S100A12, KIF2C, H2AC6, GULP1,
TSNAX, CXCL11, ARNT2, SPRR1A, GCA, MPO, TFF1, FBXO11, ESF1, ZNF721, PDCD10, TENT5C, TCEAL9, CENPU, NPTX1, CALD1, NAT1, GPSM2, UROD, SPRR2B, GNG12, ZNF185, DEGS1, AHSP, BTG3,
CITED2, GMPR, GALNT14, E2F2, RNF43, MMD, SF3A2, ZNF44, PRSS21, JUP, SLC6A8, NTS, TOB1, ALAS2, CXCL10, LTB, MAPKAPK5, KRT20, ROBO1, APOA1, SPRR1B, POMZP3, CTSW, CDC42, TOX3,
MGAM, RGS2, SNRPG, HOXC6, TMEM106C, UNC119B, CEACAM8, TRAF5, MMP9, F2R, SLC16A4, ANXA1, CAV2, ELF4, CXADR, APLP2, DNAJC6, GNAI1, WASHC3, ACP3, HBD, CKS2, SSX2IP, SLC25A24, PNMA8A,
LRRFIP1, ADAT1, IL7R, IGLL1, DCK, DIP2C, SPINK2, YME1L1, VPS28, CHGB, ITM2B, G3BP1, BPHL, RHOBTB1, NCKAP1, BCAT2, SLC4A1, NSG1, CHMP6, ZNF160, KLF1, RDH11, ZNF189, VPS54, ERI2,
ODC1, FRMD4B, SLC24A3, RNF144A, RAB11FIP2, FST, RRAGC, TMEM106B, MT2A, GNPTAB, YPEL5, GZMK, TBL1XR1, PRKCQ, LYRM4, SLC26A3, ANXA4, CXCL13, JUNB, WASF1, FLRT3, TSC22D1, PSMF1, RHOD, POLR2A,
RPA3, PFDN4, RNF6, NME4, MMP8, QPRT, MICAL2, RASL11B, TASP1, CST3, MSMO1, OSBPL8, TNFSF4, ESD, ZNF430, POLR1B, E2F3, ARG2, BIRC3, RLIG1, VEGFC, LIPT1, VWF, FAM13B, FRG1,
EFNA1, ZMYM1, KRT18, TBC1D9, ICOS, RNF5, EIF3M, PLEKHO1, ZDHHC14, PIEZO1, OSTM1, RPL36, PTGER3, SCUBE2, LCMT1, SMS, CDHR5, ITGB3BP, GLS, UFM1, S100A8, MYO1D, ARHGAP6, DAXX, PRSS8

Decreased expression (250):
TLR4, RPS4Y1, POSTN, TTN, FABP7, TLCD3A, MYBPC1, GABRP, CTSH, MEF2C, RTN2, PUF60, ACTA1, TNNC1, SCGB2A1, CP, TPPP3, KLHL41, HEY1, MB, CHP1, MUC5B, MYL1, OXA1L, SCGB1D2,
NES, FCGBP, ALDH3A2, COL3A1, HLA-DQA1, SPRY2, RHOBTB3, PRR7, CHST15, TNNC2, PROM1, PLEKHB1, PDE4DIP, SPATS2L, TNNI2, MYOT, YBX3, CD14, SYNM, LTF, PLPP2, ATP1A2, FMO2, SCGB1A1, KCNJ2,
PTPRN2, PDLIM3, PMP22, SFTPB, PACSIN3, ANXA6, MYL2, ID1, ANOS1, GPM6B, C3, F3, SORBS2, CKM, HCLS1, TYMP, TNNT1, MLPH, SYNE3, TCTA, TNNI1, MYL11, ABCA8, AP1S2, FAM3C,
LYN, ABCA1, PADI2, KRT23, TSPAN7, EPHX1, CD200, LPCAT1, AZGP1, METRN, CYBA, CSRP3, CHI3L1, RNH1, S100A10, DDX11, AGT, SRSF1, LAT2, ENTREP1, STC1, SLC26A2, GNAO1, COLEC12, CCR1,
ADH1B, PGGHG, NCAM1, EDNRB, GSTA1, ACTC1, RIN2, PRODH, PBX3, NDRG2, PRDX1, SRPX, TXNIP, IFITM3, SPRY1, KRT19, TPM3, OPHN1, POU2AF1, SPON1, TPD52, CRLF1, SEC14L1, DNAJB6, DDIT4,
SERPINA3, LAMC1, STK10, SERPINA1, SCD, FOXN3, SEL1L3, SLC4A4, ADORA2B, LGALS13, DAPK1, SLPI, CALCA, SERPINB5, TCN1, SMPX, LPXN, DEPTOR, AGPAT2, CYP4B1, COL1A2, PTPRZ1, SIX2, ST8SIA4, NQO1,
CX3CR1, PPFIBP2, TMED9, SFTPC, MYH2, DPYSL2, GRAMD4, KCTD12, COBL, WFDC2, COL9A3, SOX10, MUC16, PAPSS1, SFTPA2, GATM, CYP1B1, RYR1, PNMA2, CPD, RRAGD, ALOX5, NID1, TSPAN8, TAGLN2,
LUM, MARCHF3, COL6A2, NEBL, ACTN2, TNIK, EYA1, MTUS1, EIF4H, ASPN, AMPD1, ADCY2, MCTP1, RFC2, SNTB1, EDEM1, FMO3, SLN, MYBPC2, JCHAIN, ADCY7, DCHS1, SERPINB9, OLFML2B, TNFRSF17,
NOL3, EXPH5, COL6A3, DCN, CREB3L1, EMP3, TRIP6, IFITM2, MAPRE2, ATP2A1, CHD7, CELSR1, KMO, CASQ2, CCN2, TMEM259, C4BPA, PMP2, CES1, JAG2, EMC2, ACADVL, FSTL1, SDC2, PIP,
SCPEP1, HLA-DMA, HACD3, GASK1B, TNFAIP2, SAMHD1, SLC39A8, CHI3L2, MIA, EDEM3, GSAP, ARFIP2, TAGLN, PLP1, CD302, ITGB2, PODXL, SLAMF7, AQP4, NR2F1, ASRGL1, P2RY14, ZNF706, CFH, LAMA4
